Organism: Homo sapiens
Source: Enrichr library LINCS L1000 CRISPR KO Consensus Sigs
Set type: genes differentially expressed after knockdown, knockout, mutation or overexpression of the named gene
Resource: https://maayanlab.cloud/sigcom-lincs/#/Download

Up-regulated or higher (245):
ACP5, GINS1, RARRES1, EML4, GATM, F13A1, SLC16A1, IFI16, SSBP2, NBL1, DLK1, RCBTB2, FKBP4, HLA-DPA1, NTRK2, DPM3, RNF167, ADD3, ARHGDIB, CSGALNACT1, CYFIP2, GALNT7, ZFP36L2, NCAPH, DTL,
FOXN3, TBL1XR1, CUL4B, LMOD1, CHST1, A2M, SRC, CD8A, GIMAP6, OGFOD3, IKBKE, PGAP3, CBX7, TRMT5, PRKCA, CEP68, EIF5A, GIMAP4, ENTPD1, NELL2, SLC5A6, YWHAH, NCAM1, PLA2G4A, PRPF19,
FGFR3, RTN1, PSIP1, RRM1, ZNF652, ABHD10, CAND1, UBE2C, CDC25B, ITGB3, CELSR2, LEF1, PDE4B, TAL1, HDAC6, LPAR6, ARG2, ITPR1, HMGN2, RUSC1, FTO, MRTFB, RNF144A, COL1A2, PRF1,
FKBP5, MAOA, IMPDH2, SERPINB3, CASC3, SPARC, RFC5, NDC80, ALDH5A1, WASHC4, OLFM4, GALNT12, PBK, SORBS2, HIRA, WFDC1, SLC24A3, APPL1, SHC1, ZMYM3, NEK2, DUT, CELSR1, COG5, KIF22,
SLAMF7, ZBED4, KIF1B, TRAPPC3, SUCLG2, CD209, HMMR, TMX4, ORC1, OLFM1, CLEC10A, MRPL40, NIPSNAP1, TRIP13, BLM, CANX, DPYSL3, HGSNAT, NFIB, GTF2I, RNASE6, KIF18A, ADCY3, SPTBN1, PRAME,
FIS1, DHRS11, DHRS3, SMC2, METRN, ZBTB16, DPYD, PRKDC, ID4, DCXR, QPCT, CIAO3, CDK14, PPOX, CBR4, HAT1, GANAB, LBR, MAGI2, EPHX2, TIMELESS, IGFBP2, NRN1, CPS1, PIP4K2B,
PLD1, SYNE2, LIG1, PDE9A, CENPF, CD40, NUSAP1, KIF15, MGP, PIGB, BUB1, GLUL, TMEM106B, TERF2, PLGRKT, SNX10, AIDA, SORD, AUTS2, NCAPD2, GZMA, ZBTB18, TOP2A, CDC45, MED24,
ZNF395, SMARCA1, TGM2, HMGB2, SLC6A8, CCNA2, CST7, GNPTAB, BCLAF1, EIF1AY, KIF20A, CPE, MAP2K6, GREB1, TSPAN7, NTS, PACSIN3, DAXX, LCK, HNRNPA3, PRIM1, CCNF, ST13, VWF, CD27,
SLC38A10, ALDH1A2, LAPTM5, PSRC1, UTRN, SMCO4, ST6GAL1, GZMK, TRIB2, GIMAP5, LAMA4, CD3E, GPD1L, NIPSNAP2, TASOR, UQCRC2, TTK, CHN1, MMP12, RPS4Y1, PCGF2, HLA-DQA1, TIE1, FXYD6, ASPM,
PACSIN2, TIA1, SPARCL1, IARS2, DLGAP5, GNAQ, STOM, SFRP1, KIF11, LAMP3, PCLO, NDRG3, HMGCS1, BCR, SERPINB4, TFCP2, RRM2, FAM3C, LANCL1, SERINC5

Down-regulated or lower (242):
CDV3 CRYAB CRISP3 PERP DAPK1 CTH BASP1 FOLR1 PSMA7 PROM1 MATN2 SLC38A1 MYOF CDKN2A SERPINA1 PLEC TXN HERPUD1 KRT23 TM4SF1 PPIF PPP1R14B RPS27L ATF3 COL11A1
HSPA1A LPL ME1 SQSTM1 EGR1 ZNF706 RGS16 RHOD CLTB EVI5 MORC4 RGS2 SCGB2A2 GDF15 PFKFB3 APOD AKR1C3 ARMCX1 PRG4 SLC20A1 PLEKHM1 CDKN1A CA2 KLC1 TNNT1
CXCL14 TEX10 CCND1 PIEZO2 LRRC8D DMTF1 PXDN ABCA8 RND3 SCGB2A1 PLAAT3 GPX3 MNAT1 CAP2 DLC1 ADIRF DSP EHD1 MVP NOTCH2NLA G0S2 VCAM1 MECOM GPX7 S100A8
ACKR3 IFI44L CEBPB RFTN1 IRS1 NRCAM BCAR3 FABP4 SMAD3 CCNL1 KRT10 UCHL1 GCLM CCN1 FTH1 PTX3 KRT14 MLLT3 THBS1 ISG15 ZNF281 S100A2 GEM PKM IFIT1
CD36 DNAJB6 FN1 PENK HSPB1 UFM1 PLIN1 KLK5 ASS1 MMP1 RBP4 PKIA NOTCH1 TNNC1 KRT19 ZNF415 GADD45A S100A4 GSTM3 CXCL2 EZR MGLL FLG TFPI2 MBP
HBD S100A10 SERPINE1 CKM TCN1 RUNX1 IER5 DHRS2 IFRD1 PLIN2 NINJ2 GNG5 CXCL8 DDIT3 NAV3 S100A11 TNFRSF11B PLK2 REXO2 PFKP KLF6 AMIGO2 MX2 STC2 CHORDC1
NNMT TENT5A UCP2 SERPINB2 KRT8 EEF1D HSPB8 MT1F GMDS DDX21 TFRC GULP1 FBXL12 PPP1R15A AGR2 PLK3 QPRT KRT7 CCN3 ARMCX6 ARMCX3 ADIPOQ MT1E IFIT3 SLC2A6
TNFRSF10B FOXD1 TUFT1 FST RGS4 LY6E SLIT2 AOPEP SYNJ2 MT1HL1 BANP IFI6 CHI3L1 TIMM22 CTSE MTA1 PGAM1 FBN2 IFI27 ASPA CTSL OXTR HMOX1 HTRA1 CTSD
DNAJA3 S100P RRAGC ECM1 NPC1 CITED2 SDC4 INPP4B AKR1C2 ASNS TFF2 MT1H EGR3 CXCL10 AMOTL2 TPM1 DKK1 AKR1C1 HMGA1 SLC75A1 THBS4 SLPI ANXA3 DMD GATA6
AHR ANXA5 RABGGTB CHAC1 TNFSF4 ATP5MG TUBA4A ENPP1 FHL2 LDHA LOX AKR1B1 BST2 TPBG TIMP3 TNFRSF12A SRM

Gene list: CHRNA10
